Organism: Homo sapiens
Source: Enrichr library Table Mining of CRISPR Studies
Set type: hits from tables of published CRISPR screens

Genes (11):
- APC (APC regulator of Wnt signaling pathway)
- CD1D (CD1d molecule)
- CMAHP (cytidine monophospho-N-acetylneuraminic acid hydroxylase, pseudogene)
- GATA3 (GATA binding protein 3)
- IL2RG (interleukin 2 receptor subunit gamma)
- LDLR (low density lipoprotein receptor)
- NPC1L1 (NPC1 like intracellular cholesterol transporter 1)
- PKD1 (polycystin 1, transient receptor potential channel interacting)
- RAG1 (recombination activating 1)
- RAG2 (recombination activating 2)
- TYR (tyrosinase)

Set: Mini addressing edited pigs disease, PMC4737318 (Table1)
Study: PMC4737318
